CPC012 HA1E 6H-mls-0435555.0001-10.0
Homo sapiens, Enrichr library LINCS L1000 Chem Pert

Set type: genes differentially expressed after treatment with a drug or compound
Resource: https://clue.io/

Up-regulated or higher (117):
ABCA5, ABCA6, ABCD3, ADAMTS7, ADCYAP1, ADH5, ANP32A, AP2S1, AP3S2, AQP1, ARHGAP33, ARHGAP35, ARL6IP1, ASRGL1, ATXN10, AURKA, BCKDK, BCL10, BCL6, BSPRY, BTF3P11, C5, CA4, CALU, CAT,
CCHCR1, CCL25, CCR9, CD4, CDH3, CDHR1, CEP135, CEP76, CERS4, CFH, CLDN7, CORIN, CORO1A, CTF1, CTRB2, CYP51A1, DDX28, DICER1, DPF2, DPM2, DSG2, EMC7, EN1, ENDOU, ENTREP3,
EPOR, ERC2, ERLIN1, ETF1, EZH2, FAIM, FBXL12, FOXC2, FOXO1, GAPDH, GARRE1, GRID2, GRIK1, H2BC8, HDAC6, HDGFL3, HGD, HNF4G, HNRNPM, HSD17B11, HSP90B1, HSPH1, IFNGR1, IL17RC, IVNS1ABP,
KCNK5, KIF5C, LOXL3, MELK, MNAT1, MVB12B, NOS3, NOTCH1, NUDT21, PHGDH, PHKB, PLXDC1, PLXNA1, PPP1R14B, PRB1, PTK2B, RBM15B, REEP5, REG1CP, RFPL2, RFX1, RPL18, SIKE1, SLC22A1, SLC27A3,
SMNDC1, SMYD3, SSTR3, STX1A, SYK, TAF4, TAPBPL, TBC1D1, TCP10L3, TJAP1, TKFC, UBE2C, UBQLN2, UTP14A, XK, ZNF586, ZNF821

Down-regulated or lower (19):
- ABCC3 (ATP binding cassette subfamily C member 3)
- AICDA (activation induced cytidine deaminase)
- BABAM2 (BRISC and BRCA1 A complex member 2)
- CALM1 (calmodulin 1)
- CEP97 (centrosomal protein 97)
- CETN3 (centrin 3)
- CNGB1 (cyclic nucleotide gated channel subunit beta 1)
- COPB2 (coat protein complex I subunit beta 2)
- CRYZ (crystallin zeta)
- CYP2A7 (cytochrome P450 family 2 subfamily A member 7)
- FN1 (fibronectin 1)
- HDLBP (high density lipoprotein binding protein)
- HSD17B12 (hydroxysteroid 17-beta dehydrogenase 12)
- HSP90AA1 (heat shock protein 90 alpha family class A member 1)
- HTR5A (5-hydroxytryptamine receptor 5A)
- IPO13 (importin 13)
- ITIH4 (inter-alpha-trypsin inhibitor heavy chain 4)
- LRP3 (LDL receptor related protein 3)
- MAP3K12 (mitogen-activated protein kinase kinase kinase 12)
